Organism: Mus musculus
Source: Enrichr library RNAseq Automatic GEO Signatures Mouse
Set type: genes differentially expressed between conditions of a GEO RNA-seq study

Up-regulated or higher (250):
6430548M08Rik, A4galt, Abca7, Abi3, Adam15, Adgre5, Adissp, Afap1l2, Ahnak, Als2cl, Aplnr, Arf2, Arhgap23, Arhgef15, Arl4d, Atp2b4, Atp8b2, Bahcc1, Baiap2, Bcam, Bhlhe40, C2cd2l, Capn5, Card10, Carhsp1,
Caskin2, Cc2d2a, Ccdc12, Ccdc9b, Ccm2l, Cd55, Ces2g, Cfap69, Cfb, Chrd, Ckb, Cltb, Cmklr1, Cpne2, Crip1, Ctsd, Ctsw, Dab2ip, Dagla, Dbndd2, Dcbld2, Ddx39a, Dgka, Cit, Dhh,
Dll1, Dok4, Dpagt1, Efemp2, Efna3, Ehd1, Lbp, Eln, Emp1, Entpd1, Entrep1, Ephb4, Esr1, Ezr, Fam107a, Fam171a2, Fam20c, Far2, Fes, Fgfr3, Fkbp14, Fndc1, Fxyd5, Fyn, Gbp4,
Gbp5, Git1, Gm13301, Gm2163, Gprc5a, Gsdmd, Gsta4, Gstk1, H2-T24, Hip1r, Hsd3b7, Hspa12b, Hyal1, Hyal2, Icam1, Id1, Il20rb, Il27ra, Il4ra, Impdh1, Itgb3, Itgb4, Kcnb1, Kif13a, Kif15,
Kif23, Klf10, Klf2, Klf4, Klf7, Kras, L1cam, Lfng, Lgals3bp, Lgi4, Limk1, Lmbr1, Lrg1, Lsr, Ltbp4, Ly6a, Ly6c1, Mal, Mapk11, Mcfd2, Mgll, Mgp, Mknk2, Mmp24, Mn1,
Mob2, Mt1, Mt2, Ncapd2, Nck1, Ncoa3, Neurl2, Nfic, Nherf2, Nkd1, Nlrc3, Nr2f2, Nrm, Nsg1, Numb, Nxn, P2ry2, Pak4, Pakap, Paqr4, Pdgfa, Pglyrp1, Phldb1, Pik3r3, Pik3r6,
Pitpnm2, Pkn3, Plaur, Plec, Plekho1, Plpp3, Pltp, Plvap, Pnkd, Podxl, Ppp1r2, Prrt4, Prx, Ptges, Ptprg, Ptprj, Ptprs, Rab11a, Ramp2, Ramp3, Rapgef1, Rara, Rasgrp2, Rbm20, Rhpn2,
Rassf4, Rin3, Rph3al, Rpl3-ps1, Rtl8a, Rtl8b, S100a10, Sec14l1, Sema3f, Serpina3f, Serpina3g, Sertad1, Sh2b3, Siae, Sirpa, Slc26a10, Slc43a3, Slc46a3, Slc4a8, Slc52a3, Slfn3, Smad3, Smox, Sned1, Socs5,
Sorbs3, Sox13, Sphk1, Spsb1, Srgn, Stk10, Svil, Syk, Syn2, Syt7, Tamalin, Tbc1d4, Tcf15, Tead4, Tgfa, Tgm2, Thbd, Timp4, Tinagl1, Tle3, Tln2, Tmbim1, Tmc8, Tmem198b, Tmie,
Tmtc2, Tnfaip2, Tns2, Tom1l2, Trpv4, Tsc2, Tspo, Tssc4, Tstd3, Ttc9, Tubb2a, Tubb3, Vangl1, Vsir, Vstm5, Wars1, Wnk1, Zbtb46, Zcchc24, Zcwpw1, Zfp423, Zfp697, Zfp781b, Zfpm1, Zmiz1

Down-regulated or lower (250):
2610008E11Rik, Abca5, Abca8b, Abca9, Abhd17a, Abhd17b, Adgra3, Adgrl3, Adm, Agap1, Alcam, Aldh16a1, Ammecr1, Angpt2, Antxr1, Antxr2, Arhgap28, Arhgef28, Arl4c, Atf3, Atf6b, Atp7a, B3galnt1, B3gnt2, Bambi,
Bcas3, Bcl10, Bcl2, Bmp2, Bmp4, Bmp6, C1galt1, C9orf72, Camk2n1, Casp3, Ccdc85a, Ccn1, Ccn2, Cd276, Cd63, Cd93, Cdc42ep3, Cdkl1, Cdkn2b, Cftr, Chac1, Chd3, Chic2, Chrnb1, Chst7,
Clcn5, Clic6, Col12a1, Col15a1, Col28a1, Colec12, Cpm, Creb3l2, Ctdp1, Ctif, Ctla2a, Ctla2b, Ctsl, Cxcr4, Cyld, Dach1, Dapk2, Dgke, Dip2c, Dnajc21, Dock8, Dpysl3, Dyrk1b, Edn1, Eeig2,
Epor, F2r, F2rl2, Fam241a, Fat4, Fbxo32, Fhl3, Filip1l, Foxf2, Frmd6, Frzb, Fscn1, G6pdx, Gadd45a, Galc, Gfpt1, Glis3, Gm3055, Gm525, Gnb4, Gng11, Gng2, Gng5, Gpm6a, Gpr143,
Gpx3, Gsdme, Hexim1, Hid1, Hmgn5, Hs3st1, Ifi27, Igfbp3, Il13ra1, Inka1, Inpp4b, Itpr1, Kank1, Kat2b, Kcnq4, Kcnt2, Kctd12b, Kif3a, Klc2, Krit1, Lama4, Lamb1, Lcp2, Lonrf2, Lratd2,
Lrig1, Lrp8, Ly75, Maf1, Mafb, Maged1, Man1a, Map4k5, Matn2, Lpcat4, Mcph1, Mdfi, Meox2, Mlxip, Mmd, Mnat1, Morc4, Mospd2, Mpc1, Msmp, Myo10, Nectin2, Neil1, Niban1, Noct,
Nox4, Tec, Id3, Otud1, Oxct1, P2ry10b, P3h3, Pals1, Pals2, Paqr7, Pbxip1, Pde4a, Pdzd7, Pfkfb3, Pfkp, Pgghg, Pgm5, Phactr1, Pik3c2a, Pik3cg, Pim1, Pitrm1, Plekha1, Plxdc2, Pnrc1,
Pou2f3, Ppp1r37, Ppp2r1b, Pgf, Ptms, Rabac1, Rassf2, Rcbtb2, Rdh12, Rffl, Rftn2, Rhobtb3, Rnd3, Rnf122, Rps6ka2, Sat1, Septin4, Sesn3, Sft2d2, Sgk1, Sgk2, Sike1, Sipa1l1, Siral2, Six1,
Six4, Slc22a14, Slc38a1, Slc38a7, Slc39a4, Sncaip, Socs3, Sod3, Sox17, Sptssa, Ssbp2, Sting1, Stk32a, Stxbp5, Syde1, Tanc2, Tbc1d23, Tgfb2, Tgfbi, Tgfbr1, Thsd7a, Tle1, Tlr4, Tm4sf1, Tmem120b,
Tmem47, Tmlhe, Tmsb10, Tmsb4x, Tnc, Tnfrsf8, Tpk1, Trf, Trib3, Trp53inp2, Trp63, Tspan2, Txndc5, Ube2g1, Ubqln2, Usp53, Wnt9a, Wsb1, Xpc, Ypel2, Zc3h12c, Zfand5, Zfp521, Zfp703, Zfp827

Gene list: Thrombospondin1 Replacement Cavernos Malformations GSE85657 1
Study: GSE85657
